Organism: Homo sapiens
Source: Harmonizome dataset NIBR DRUG-seq U2OS MoA Box Gene Expression Profiles
Set type: drug perturbation
Association: gene-drug perturbation associations by differential expression of gene following drug perturbation
Measurement: gene expression by RNA-seq

Increased expression (2):
- ARF6 (ARF GTPase 6)
- TIMP1 (TIMP metallopeptidase inhibitor 1)

Decreased expression (2):
UXT, ACKR3

Set: CA-11-KY95_0.01uM
Dose=0.01uM, P5091, Ubiquitin C-terminal Hydrolase Inhibitors 7 (USP7.  HAUSP) Inhibitors targeting USP7 (Novartis, 2819993)
Link: https://pubchem.ncbi.nlm.nih.gov/compound/2819993
